# BRD-K87909389_alvocidib_HA1E_24_h_3.33_um

Organism: Homo sapiens
Source: Harmonizome dataset LINCS L1000 CMAP Signatures of Differentially Expressed Genes for Small Molecules
Set type: small molecule perturbation
Association: gene-small molecule associations by differential expression of gene following small molecule perturbation
Measurement: gene expression by L1000 assay

Increased expression (216):
SRD5A1, MXRA5, LAMP2, SERPINF1, HLA-DQA1, KCNJ2, PLLP, IL13RA2, A2M, TYROBP, FGFR3, SELENOP, ADH1B, H2BC5, MME, SFRP4, RNF128, ZNF264, FCER1G, TRIM2, SSPN, THBS2, TWIST1, CD302, RGS5,
PRSS16, CSTA, STC1, LRRC17, CXCL10, GPNMB, CCL5, CLEC7A, HGF, HSD11B1, CFH, IGSF6, CCRL2, PPFIBP1, RBP4, TOX, ITM2A, CLIC2, RGS16, CADM1, TREM2, CFD, ADIRF, 1060P11.3, IL1B,
SERPINA1, CEP70, DENND1B, PTPRC, SPRY1, F11R, H2AC6, HCLS1, ABCA1, SPDEF, CA2, CERS6, CXADR, SERPING1, CPB1, CFI, CDH11, SCGB2A1, CHST1, FST, TUSC3, PTGS1, RPL31, DCN, TFDP2,
COL6A3, NCF2, CYP2J2, CXCR4, ALDH5A1, LTBP1, SLAMF8, GPM6A, SCNN1A, ASPN, COL5A2, TMEM231, ARHGAP32, NMU, H2BC21, MMP9, ARHGAP25, CCNA1, PAX6, CPE, EGFL6, FOLR1, CBS, FMO2, GLUL,
VTCN1, NEBL, SCG5, GUSBP3, COL3A1, IGL, IDS, IDO1, GUCY1A1, MEIS2, DPT, CHI3L1, CTSZ, S100A8, TSPAN13, FRY, GPR37, GPM6B, GSN, EXPH5, LYZ, PCLO, FEZ1, PARM1, COLEC12,
PTN, IL7R, LAMP3, JAG1, SULF1, SPARCL1, IFITM1, VWA5A, ANGPTL2, CHN1, RGCC, MECOM, MYRF, EIF5A, FLT1, CCL4, SOD3, H1-2, SUSD4, ADD3, ERBB4, NR4A2, PLTP, COL1A2, ENPP2,
IFITM3, PRKAR2B, CD84, CP, RCAN2, CTSK, PPT1, CYP4B1, OGFOD3, PDGFRA, CPM, AQP1, LGALS3BP, HTRA1, CILP, TPSAB1, PLVAP, CXCL9, LPAR6, RSAD2, TF, C1QB, MAN1A1, ISYNA1, PON3,
AREG, CTSS, GAGE3, CDC50B, TTC3, EGR1, ARL4C, TIMP3, ITFG1, MSR1, CD74, AQP9, RNASE1, BLNK, COL11A1, CEBPD, IFITM2, COL6A1, SYBU, ST18, TCF4, SEL1L3, SERPINA5, CD44, PEG3,
LAPTM5, CD9, FBLN1, FGFR2, C1QA, GPC4, EPHX1, SST, COL10A1, RARRES2, CCL8, FGL2, DKK3, PCOLCE, FPR3, LRRC15

Decreased expression (86):
- ABL1 (ABL proto-oncogene 1, non-receptor tyrosine kinase)
- AHNAK (AHNAK nucleoprotein)
- AKR1B10 (aldo-keto reductase family 1 member B10)
- AMD1 (adenosylmethionine decarboxylase 1)
- ARPC5L (actin related protein 2/3 complex subunit 5 like)
- ATP1B1 (ATPase Na+/K+ transporting subunit beta 1)
- AURKA (aurora kinase A)
- BAG3 (BAG cochaperone 3)
- CBR3 (carbonyl reductase 3)
- CCNA2 (cyclin A2)
- CDC20 (cell division cycle 20)
- CDC25A (cell division cycle 25A)
- CDC25B (cell division cycle 25B)
- CDH2 (cadherin 2)
- CENPA (centromere protein A)
- CENPF (centromere protein F)
- CKS2 (CDC28 protein kinase regulatory subunit 2)
- CSE1L (chromosome segregation 1 like)
- CXCL14 (C-X-C motif chemokine ligand 14)
- CYP1B1 (cytochrome P450 family 1 subfamily B member 1)
- CYTH1 (cytohesin 1)
- DDX39A (DExD-box helicase 39A)
- DKK1 (dickkopf Wnt signaling pathway inhibitor 1)
- DNAJB1 (DnaJ heat shock protein family (Hsp40) member B1)
- DNAJC9 (DnaJ heat shock protein family (Hsp40) member C9)
- EMP3 (epithelial membrane protein 3 (MAM blood group))
- FBL (fibrillarin rRNA 2'-O-methyltransferase)
- FHL2 (four and a half LIM domains 2)
- GRSF1 (G-rich RNA sequence binding factor 1)
- HMGCS1 (3-hydroxy-3-methylglutaryl-CoA synthase 1)
- HMOX1 (heme oxygenase 1)
- HNRNPDL (heterogeneous nuclear ribonucleoprotein D like)
- HOXA10 (homeobox A10)
- HOXA5 (homeobox A5)
- HOXC6 (homeobox C6)
- HSPA8 (heat shock protein family A (Hsp70) member 8)
- IGFBP4 (insulin like growth factor binding protein 4)
- KRT10 (keratin 10)
- LDLR (low density lipoprotein receptor)
- MARCKS (myristoylated alanine rich protein kinase C substrate)
- MELK (maternal embryonic leucine zipper kinase)
- MET (MET proto-oncogene, receptor tyrosine kinase)
- MRPS2 (mitochondrial ribosomal protein S2)
- MYBPC1 (myosin binding protein C1)
- NKX3-1 (NK3 homeobox 1)
- NNMT (nicotinamide N-methyltransferase)
- NOP56 (NOP56 ribonucleoprotein)
- NUP62 (nucleoporin 62)
- PCNA (proliferating cell nuclear antigen)
- PDLIM5 (PDZ and LIM domain 5)
- PLK1 (polo like kinase 1)
- POLE2 (DNA polymerase epsilon 2, accessory subunit)
- PSMG1 (proteasome assembly chaperone 1)
- PUF60 (poly(U) binding splicing factor 60)
- RAE1 (ribonucleic acid export 1)
- RAPGEF2 (Rap guanine nucleotide exchange factor 2)
- RCHY1 (ring finger and CHY zinc finger domain containing 1)
- RPL36AL (ribosomal protein L36a like)
- SACS (sacsin molecular chaperone)
- SCAND1 (SCAN domain containing 1)
- SERBP1 (SERPINE1 mRNA binding protein 1)
- SFN (stratifin)
- SLC16A3 (solute carrier family 16 member 3)
- SLC7A1 (solute carrier family 7 member 1)
- SMAD3 (SMAD family member 3)
- SPTLC2 (serine palmitoyltransferase long chain base subunit 2)
- SYNCRIP (synaptotagmin binding cytoplasmic RNA interacting protein)
- TBC1D4 (TBC1 domain family member 4)
- TCN1 (transcobalamin 1)
- TIMM9 (translocase of inner mitochondrial membrane 9)
- TIPARP (TCDD inducible poly(ADP-ribose) polymerase)
- TNC (tenascin C)
- TNFRSF10B (TNF receptor superfamily member 10b)
- TPX2 (TPX2 microtubule nucleation factor)
- TRAM2 (translocation associated membrane protein 2)
- TRAPPC3 (trafficking protein particle complex subunit 3)
- TSPYL5 (TSPY like 5)
- TUBB2A (tubulin beta 2A class IIa)
- TUBB3 (tubulin beta 3 class III)
- TUBB4B (tubulin beta 4B class IVb)
- TXLNA (taxilin alpha)
- UAP1 (UDP-N-acetylglucosamine pyrophosphorylase 1)
- UBE2S (ubiquitin conjugating enzyme E2 S)
- USP22 (ubiquitin specific peptidase 22)
- WEE1 (WEE1 G2 checkpoint kinase)
- XBP1 (X-box binding protein 1)
